Organism: Homo sapiens
Source: Harmonizome dataset CM4AI KOLF21J CRISPRi Gene Perturbation Atlas
Set type: gene perturbation
Association: gene-gene perturbation associations by differential expression of gene A following perturbation of gene B
Measurement: gene expression by RNA-seq

Increased expression (240):
RNF17 SCGB3A1 NXPH4 CD160 PDIA2 PCDHB6 HGD HES4 SH2D6 SLC22A13 SSTR3 SPINK6 IL22RA1 ZNF284 ENPP3 INHBB UCN MS4A4E GPR55 ROBO4 ADGRE3 ENTHD1 BSND CIITA PECAM1
KCNRG LBX2 ATOH7 PRDM12 SLC39A12 LGALS4 THSD1 SPX PRR22 TDO2 GRIFIN SPINK14 SPINK13 ANKRD34A BAAT GSG1 SNPH B3GALT2 RPL3L SERPINF2 TRIM42 GNRH2 C1GALT1C1L SGCG SIX2
SPATA31H1 H3-5 CLDN14 CD300LF CCER2 PNLIPRP3 VN1R5 VN1R2 TRPC7 ADGRG3 LDB3 CCN3 HTD2 OR2I1 EXOC1L DUSP13B PRRT1B LOC122526780 PPDPFL GARIN3 FLACC1 CBLIF ANKRD40CL SPRR2A FMOD
TTR LTBP2 ZFP28 IFIT2 PRB4 PCDHA2 IL12RB1 CD300LG RLBP1 ELAVL4 SYCP2 AMBP DSG1 TSPAN8 UGT2B7 GPR85 KCNT1 APOBEC4 RUNX3 NHLRC4 IL6 CCDC92 DMBX1 PLVAP CARD9
HMGCS2 SLC52A1 SLC6A12 NPBWR1 CDH16 APOC4 CLEC4C IL36R PCDHGA7 OLFML1 ANKRD61 CYP2C18 C5AR1 IHH ZMYND15 OPRK1 CST1 HCRT ADGRA1 MAMDC4 BTNL3 PCDHGA3 NUPR1 POU4F1 OTP
LAMB4 OPALIN GBX1 DKK1 MAP1A SMPD3 TMEM255A GCGR RGS8 NTN5 GRIN3B ERICH4 TTC16 KLK7 RELN SIRPG CTXN2 AGAP2 SIGLEC10 ITGAM EPX GLTPD2 NEUROD1 ASCL3 RNF148
MYLK2 RBP4 NLRP7 KCNJ16 ZC2HC1B ZBED6 PSMA8 CACNA2D4 CASR MS4A12 GH1 RDH16 TGM4 CLNK MLC1 TRIM68 SOX21 ASB18 APC2 CHRNA4 COX14 MPHOSPH6 FAM167B UEVLD EEA1
CCDC71L CTBP1 DHX8 TCEAL7 TNS1-AS1 H2BC18 ZDHHC8 C16orf46 DUSP23 RPL39 SNRNP70 DBNDD1 TMBIM6 MAPK12 SNX8 CBFA2T3 CTU2 RBM4B MMUT PDCD6 NKRF CCDC85B ADAMTS8 TESC C9orf43
TNN GSS MDN1 RAD51 CLOCK MRPL18 FAM217B PEX5L RASL11B BCOR PPP4R3A PRX CCAR2 SNAI1 ANGPT4 NOD2 APOL6 PEX5 ZRANB2 TMEM185B FAM24B CA9 SERPINH1 SHISA7 ATG4A
C2orf80 BORCS5 MOB3C BPGM LETM1 EIF3M UCHL1 B3GNT7 ST13 SLC25A14 TKT SEPTIN5 ULK2 DCUN1D2 SYT7

Decreased expression (102):
- PTGFR (prostaglandin F receptor)
- FGF18 (fibroblast growth factor 18)
- RNF222 (ring finger protein 222)
- SYNPO2L (synaptopodin 2 like)
- DCAF12L1 (DDB1 and CUL4 associated factor 12 like 1)
- DCAF12L2 (DDB1 and CUL4 associated factor 12 like 2)
- STAB1 (stabilin 1)
- IL11RA (interleukin 11 receptor subunit alpha)
- IL31RA (interleukin 31 receptor A)
- ASAH2 (N-acylsphingosine amidohydrolase 2)
- SLC51B (SLC51 subunit beta)
- CHRNB4 (cholinergic receptor nicotinic beta 4 subunit)
- MYL7 (myosin light chain 7)
- ACVRL1 (activin A receptor like type 1)
- TUBB8 (tubulin beta 8 class VIII)
- SPOCD1 (SPOC domain containing 1)
- SLC23A1 (solute carrier family 23 member 1)
- TMEM215 (transmembrane protein 215)
- MSANTD1 (Myb/SANT DNA binding domain containing 1)
- TFEB (transcription factor EB)
- SLC9A2 (solute carrier family 9 member A2)
- CSGALNACT1 (chondroitin sulfate N-acetylgalactosaminyltransferase 1)
- MGAM (maltase-glucoamylase)
- LINGO3 (leucine rich repeat and Ig domain containing 3)
- CD27 (CD27 molecule)
- RIBC1 (RIB43A domain with coiled-coils 1)
- AJM1 (apical junction component 1 homolog)
- SERPINB8 (serpin family B member 8)
- SPMIP3 (sperm microtubule inner protein 3)
- TTBK1 (tau tubulin kinase 1)
- HCK (HCK proto-oncogene, Src family tyrosine kinase)
- CRHR1 (corticotropin releasing hormone receptor 1)
- SLC11A1 (solute carrier family 11 member 1)
- DCLK2 (doublecortin like kinase 2)
- SPDYE17 (speedy/RINGO cell cycle regulator family member E17)
- NPFFR2 (neuropeptide FF receptor 2)
- GPS1 (G protein pathway suppressor 1)
- EBF1 (EBF transcription factor 1)
- KCNK10 (potassium two pore domain channel subfamily K member 10)
- P3H4 (prolyl 3-hydroxylase family member 4 (inactive))
- DPEP1 (dipeptidase 1)
- PRR14 (proline rich 14)
- EPS8L2 (EPS8 signaling adaptor L2)
- LRP4 (LDL receptor related protein 4)
- ZNF121 (zinc finger protein 121)
- AARS2 (alanyl-tRNA synthetase 2, mitochondrial)
- KCNMB4 (potassium calcium-activated channel subfamily M regulatory beta subunit 4)
- PDE5A (phosphodiesterase 5A)
- DCAF11 (DDB1 and CUL4 associated factor 11)
- ELOA (elongin A)
- ADHFE1 (alcohol dehydrogenase iron containing 1)
- TC2N (tandem C2 domains, nuclear)
- LDLRAD2 (low density lipoprotein receptor class A domain containing 2)
- OR52A1 (olfactory receptor family 52 subfamily A member 1)
- LAYN (layilin)
- IL6R (interleukin 6 receptor)
- SOCS5 (suppressor of cytokine signaling 5)
- PIK3IP1 (phosphoinositide-3-kinase interacting protein 1)
- ZNF431 (zinc finger protein 431)
- LRRTM1 (leucine rich repeat transmembrane neuronal 1)
- TMEM278 (transmembrane protein 278)
- AKAP17A (A-kinase anchoring protein 17A)
- PHF21A (PHD finger protein 21A)
- GRAMD2A (GRAM domain containing 2A)
- MROH7 (maestro heat like repeat family member 7)
- DUOX1 (dual oxidase 1)
- MGST1 (microsomal glutathione S-transferase 1)
- GPR68 (G protein-coupled receptor 68)
- ARHGAP22 (Rho GTPase activating protein 22)
- IFI27L1 (interferon alpha inducible protein 27 like 1)
- STK40 (serine/threonine kinase 40)
- SLC14A1 (solute carrier family 14 member 1 (Kidd blood group))
- OAF (out at first homolog)
- GRID1 (glutamate ionotropic receptor delta type subunit 1)
- NDUFB9 (NADH:ubiquinone oxidoreductase subunit B9)
- FKBP1B (FKBP prolyl isomerase 1B)
- KIAA1671 (KIAA1671)
- CDC42 (cell division cycle 42)
- POLG (DNA polymerase gamma, catalytic subunit)
- TTC39B (tetratricopeptide repeat domain 39B)
- ARHGEF1 (Rho guanine nucleotide exchange factor 1)
- ZNF143 (zinc finger protein 143)
- BRME1 (break repair meiotic recombinase recruitment factor 1)
- ARMCX4 (armadillo repeat containing X-linked 4)
- KMT5C (lysine methyltransferase 5C)
- BCL11A (BCL11 transcription factor A)
- HSP90B1 (heat shock protein 90 beta family member 1)
- ELOF1 (elongation factor 1)
- CCDC47 (coiled-coil domain containing 47)
- GUCY1A2 (guanylate cyclase 1 soluble subunit alpha 2)
- SPIB (Spi-B transcription factor)
- MID1 (midline 1)
- LIG4 (DNA ligase 4)
- JAG1 (jagged canonical Notch ligand 1)
- CADM4 (cell adhesion molecule 4)
- NDST3 (N-deacetylase and N-sulfotransferase 3)
- SLC25A27 (solute carrier family 25 member 27)
- LMAN2 (lectin, mannose binding 2)
- TSPO (translocator protein)
- INKA1 (inka box actin regulator 1)
- METTL4 (methyltransferase 4, N6-adenosine)
- METRNL (meteorin like, glial cell differentiation regulator)

Gene list: APOBEC1
apolipoprotein B mRNA editing enzyme, catalytic polypeptide 1. This gene encodes a member of the cytidine deaminase enzyme family. The encoded protein forms a multiple-protein editing holoenzyme with APOBEC1 complementation factor (ACF) and APOBEC1 stimulating protein (ASP). This holoenzyme is involved in the editing of C-to-U nucleotide bases in apolipoprotein B and neurofibromatosis-1 mRNAs. Multiple transcript variants encoding different isoforms have been found for this gene. [provided by RefSeq, Feb 2015] (NCBI Entrez Gene Database, 339)
